Organism: Homo sapiens
Source: Harmonizome dataset CM4AI KOLF21J CRISPRi Gene Perturbation Atlas
Set type: gene perturbation
Association: gene-gene perturbation associations by differential expression of gene A following perturbation of gene B
Measurement: gene expression by RNA-seq

Increased expression (261):
PLCXD3 DNAJC5G UCN SLC26A1 ADGRE3 IZUMO3 GNLY SPAM1 PRELP DNASE1L2 ADRB2 CRB1 LRRD1 PDE6A FPR1 SLC22A16 NRN1 WEE2 LOX NDRG1 CFHR4 TPBGL GJA3 HMGCLL1 RHOXF2B
MUC1 PKP1 OR2AJ1 CD68 SHE NPIPA8 MISP MUC20 TREML2 ZAP70 TMC2 CHRNB4 STEAP4 NLRP10 USP50 OR2B6 IL5RA APOA2 TAL1 GIMAP2 ALPK2 SLC39A5 SLC39A4 VN1R1 GUCY2F
ZNF556 GAD1 CIMIP4 GARIN6 GSTT4 CALHM5 MSANTD5 DERPC ANGPTL8 VSIR IRAG2 SELE RHCG KRT83 H2BW2 CFAP107 THSD8 SPDYE8 ANKRD42-DT LIPT2-AS1 CIMIP3 PRRT1B SYSRN C17orf113 CTXND1
H3C14 FYB2 ABCC11 TMPRSS5 GAPDHS CHRD SPMIP7 WDR38 ARL5C MAP1LC3C PTPRQ PRB4 OASL OAS2 ACTL10 IL31RA SCN10A TRIM31 C10orf53 OR51M1 HNF1B SOAT2 PNPLA1 TAS1R1 TARM1
TPTE AWAT2 DMBX1 OR2A2 SHOX2 PRRX1 CARD9 SERINC4 NPAS4 FGF16 APOL6 KCNF1 APOL1 CDH15 RHAG CHAT CLEC4D COX6A2 MUC16 VWA7 PPP1R14C C5AR2 FAM177B ACKR2 SUPT20HL1
ARHGAP20 AKR1B15 KCNK9 MYF5 HSPA1L GLOD5 PCDHGB1 C2orf66 DTWD1 KCNC2 SMYD1 DNAJC22 MAP3K19 LPAR5 SLC6A17 HRCT1 KCNV1 RAB7B NLRP3 LAMB3 ASCL5 DBH C16orf54 DUXB C10orf105
CEND1 FOXN1 ANXA2R TRIML1 TPH1 ART1 AMELX PODN ORM2 HHATL PF4V1 SPEF1 GALNT15 PRAP1 TICAM1 ITGB3 HTR1B AGBL1 CCNO KCNK16 CYP2D6 SH2D1B EIF3J IDI2 SYNGR4
IFNK VSTM5 TMED1 CARD18 DHRSX NDUFB8 ZNF532 CEP131 SMIM47 HYCC1 SHANK2 FCSK ATF2 SLC20A1 ADGRL4 BCL7B PDP2 DPP10 PTCD1 MTX3 UNC80 UBXN6 TMEM278 SLC37A2 KLF4
ADAM7 TENT5C MANSC4 CNN1 SHC2 ALS2CL RIN1 PCDHB15 COL7A1 RASA4 TMC8 HTR1E GPR150 SVEP1 NUP155 DNAI2 NPIPA7 ACSS1 ZNF428 MEX3D YTHDF2 HGD GCKR SHTN1 TEFM
RANBP2 GNPDA2 TFAP4 CPNE8 PDLIM4 MYBL2 CHID1 SLC8A2 LIPE GRN HTR1D FAM124B DDX19A TRIM4 UBN2 CABLES2 PRR11 ATP6V1C1 COA5 TSC22D1 RBM5 TMEM255B SS18L1 R3HDM4 ZNF205
SYCE2 TESC MISP3 WDR3 KANK4 TMCC3 HCFC1 PCTP VEGFD THBS2 CCT5

Decreased expression (104):
- TLCD2 (TLC domain containing 2)
- HCRT (hypocretin neuropeptide precursor)
- IL2RB (interleukin 2 receptor subunit beta)
- HIPK4 (homeodomain interacting protein kinase 4)
- NUDT18 (nudix hydrolase 18)
- ARHGEF15 (Rho guanine nucleotide exchange factor 15)
- RANBP3L (RAN binding protein 3 like)
- PCDHGA5 (protocadherin gamma subfamily A, 5)
- MSX1 (msh homeobox 1)
- EFCAB9 (EF-hand calcium binding domain 9)
- GRIN1 (glutamate ionotropic receptor NMDA type subunit 1)
- CACNA2D4 (calcium voltage-gated channel auxiliary subunit alpha2delta 4)
- TBC1D21 (TBC1 domain family member 21)
- NELL1 (neural EGFL like 1)
- ARGFX (arginine-fifty homeobox)
- SLC34A2 (solute carrier family 34 member 2)
- OPN1SW (opsin 1, short wave sensitive)
- ZNF365 (zinc finger protein 365)
- IRX3 (iroquois homeobox 3)
- PNMA5 (PNMA family member 5)
- SLC26A9 (solute carrier family 26 member 9)
- TEX11 (testis expressed 11)
- TSPAN16 (tetraspanin 16)
- TUBA4B (tubulin alpha 4b)
- MROH5 (maestro heat like repeat family member 5 (gene/pseudogene))
- PRDM7 (PR/SET domain 7)
- EVI2A (ecotropic viral integration site 2A)
- APOBEC3H (apolipoprotein B mRNA editing enzyme catalytic subunit 3H)
- CCER2 (coiled-coil glutamate rich protein 2)
- TEDC1 (tubulin epsilon and delta complex 1)
- IFIT1 (interferon induced protein with tetratricopeptide repeats 1)
- IFIT2 (interferon induced protein with tetratricopeptide repeats 2)
- SBK2 (SH3 domain binding kinase family member 2)
- CTXN2 (cortexin 2)
- ABCB1 (ATP binding cassette subfamily B member 1)
- COL9A2 (collagen type IX alpha 2 chain)
- COL20A1 (collagen type XX alpha 1 chain)
- SIGLEC15 (sialic acid binding Ig like lectin 15)
- ALDH3B1 (aldehyde dehydrogenase 3 family member B1)
- GJA5 (gap junction protein alpha 5)
- PHOX2A (paired like homeobox 2A)
- EML3 (EMAP like 3)
- VAMP5 (vesicle associated membrane protein 5)
- ADAP2 (ArfGAP with dual PH domains 2)
- MORC4 (MORC family CW-type zinc finger 4)
- TMEM154 (transmembrane protein 154)
- PCNX3 (pecanex 3)
- MPI (mannose phosphate isomerase)
- PHETA2 (PH domain containing endocytic trafficking adaptor 2)
- MDN1 (midasin AAA ATPase 1)
- DPH1 (diphthamide biosynthesis 1)
- DACH2 (dachshund family transcription factor 2)
- ICOSLG (inducible T cell costimulator ligand)
- DIO2 (iodothyronine deiodinase 2)
- TBK1 (TANK binding kinase 1)
- RCOR1 (REST corepressor 1)
- ELP5 (elongator acetyltransferase complex subunit 5)
- ORAI1 (ORAI calcium release-activated calcium modulator 1)
- PRCP (prolylcarboxypeptidase)
- ASB2 (ankyrin repeat and SOCS box containing 2)
- LRRFIP2 (LRR binding FLII interacting protein 2)
- CCDC178 (coiled-coil domain containing 178)
- MMRN2 (multimerin 2)
- CDK8 (cyclin dependent kinase 8)
- GTPBP4 (GTP binding protein 4)
- SOX7 (SRY-box transcription factor 7)
- C2CD2L (C2CD2 like)
- PDK1 (pyruvate dehydrogenase kinase 1)
- BUD13 (BUD13 spliceosome associated protein)
- PPIB (peptidylprolyl isomerase B)
- PPP1R3C (protein phosphatase 1 regulatory subunit 3C)
- NPIPA6 (nuclear pore complex interacting protein family, member A6)
- TULP2 (TUB like protein 2)
- TIGD6 (tigger transposable element derived 6)
- CYB5B (cytochrome b5 type B)
- VAMP4 (vesicle associated membrane protein 4)
- AP2A1 (adaptor related protein complex 2 subunit alpha 1)
- TOR1B (torsin family 1 member B)
- TBCB (tubulin folding cofactor B)
- ZNF85 (zinc finger protein 85)
- SYT2 (synaptotagmin 2)
- MACC1 (MET transcriptional regulator MACC1)
- OXTR (oxytocin receptor)
- SULT2B1 (sulfotransferase family 2B member 1)
- CEP72 (centrosomal protein 72)
- CHMP6 (charged multivesicular body protein 6)
- TGFB1I1 (transforming growth factor beta 1 induced transcript 1)
- B3GAT1 (beta-1,3-glucuronyltransferase 1)
- SEMA4C (semaphorin 4C)
- FSD1L (fibronectin type III and SPRY domain containing 1 like)
- C5orf22 (chromosome 5 open reading frame 22)
- METTL2A (methyltransferase 2A, tRNA N3-cytidine)
- MAST4 (microtubule associated serine/threonine kinase family member 4)
- GORASP2 (golgi reassembly stacking protein 2)
- TTC32 (tetratricopeptide repeat domain 32)
- CREB5 (cAMP responsive element binding protein 5)
- APBA2 (amyloid beta precursor protein binding family A member 2)
- PLOD1 (procollagen-lysine,2-oxoglutarate 5-dioxygenase 1)
- MOB4 (MOB family member 4, phocein)
- ZW10 (zw10 kinetochore protein)
- RHOXF1 (Rhox homeobox family member 1)
- DDX24 (DEAD-box helicase 24)
- HSD17B4 (hydroxysteroid 17-beta dehydrogenase 4)
- MYOM1 (myomesin 1)

Gene list: ITPR3
inositol 1,4,5-trisphosphate receptor, type 3. This gene encodes a receptor for inositol 1,4,5-trisphosphate, a second messenger that mediates the release of intracellular calcium. The receptor contains a calcium channel at the C-terminus and the ligand-binding site at the N-terminus. Knockout studies in mice suggest that type 2 and type 3 inositol 1,4,5-trisphosphate receptors play a key role in exocrine secretion underlying energy metabolism and growth. [provided by RefSeq, Aug 2010] (NCBI Entrez Gene Database, 3710)
